Organism: Homo sapiens
Source: Enrichr library LINCS L1000 Chem Pert
Set type: genes differentially expressed after treatment with a drug or compound
Resource: https://clue.io/

Up-regulated or higher (42):
ABCC6, AGT, AKR1B10, AKR1C1, AKR1C2, AKR1C3, APOC2, APOH, AQP1, BAG3, CETN2, CFB, CRYAB, CXCL8, CYBA, DEFB1, DLK1, DNAJB1, DNAJC6, GJA1, H2BC8, HSPA1A, HSPA2, HSPA4L, HSPA6,
HSPA8, HSPH1, JMJD6, MAN1A1, MLF1, MMP12, MXRA7, NGRN, QPRT, RBP4, RELN, SERPINA3, SPP1, STC2, TSPYL5, VTCN1, XK

Down-regulated or lower (47):
ACSL1, ACTN1, ALDH1A3, ANXA3, ASPN, BANK1, BASP1, C1orf116, CCN1, CCR7, CD36, CDC42EP3, CLC, CREB1, DAAM1, DUSP1, F13A1, F3, HES1, IER2, IFI44L, IL7R, IRS2, KLF9, LOXL2,
MAFF, MAOA, MEF2C, MGLL, MYC, MYLK, NR2F1, NRP1, PDLIM3, PLAT, PXDN, RFTN1, S100P, SERPINE1, SOX11, SPOCK1, TAGLN, TMEM158, XIST, ZFP36, ZFP36L1, ZNF91

Gene set: LJP005 MCF10A 3H-radicicol-0.04
